# CPC006 PL21 6H-bml-259-80.0

Organism: Homo sapiens
Source: Enrichr library LINCS L1000 Chem Pert
Set type: genes differentially expressed after treatment with a drug or compound
Resource: https://clue.io/

Up-regulated or higher (75):
NR0B1, INPP5B, OGDH, KLHL27, L1CAM, NPAS1, DNAI2, ANK1, ADCK2, RAB3GAP1, BIN3-IT1, NRP1, COX7C, TBC1D1, CDK16, COPS7B, ALDH6A1, ARPC4, KLHL35, NPAS2, WFDC8, BTD, NRF1, ABCA5, REEP4,
P2RY14, EPHX2, ALOX5AP, DLEC1, DRD1, ADRB3, FAM162A, NISCH, HSPG2, CMAS, RALBP1, CYP2A7, GNS, SIKE1, PLCE1, ATP5F1D, SYNRG, HMOX1, RBCK1, SEC23A, LYRM1, PAX4, TANC2, NR0B2, IDH3A,
NR3C1, IFNA2, PLA2G2E, CIB2, PDE4DIP, BRD3OS, MVP, FAM120A, P2RY2, MRPL24, IPPK, EHD2, APOA1, ABCA6, OGT, NUP188, HOXB8, EPS15, PIK3R4, RTN3, NFIB, NOX1, CLIP1, ASPH, TBC1D9

Down-regulated or lower (82):
ST6GAL1 ATN1 OSGIN1 CCDC144A CD68 FKBP1A HSPH1 ARPP19 KLHL21 BCL7A AK2 DAO BECN1 PIK3R3 MSX1 PPP1R7 PPP1R14B ZNHIT6 ATP11B ZNF783 ALPK3 ESRRA DTNA TNFRSF4 CHL1
PLS1 SUB1 ADM ANKRD36BP2 IPO13 BAIAP2 CYP3A43 PPP1R17 NRAS IGHM PAIP1 HTATSF1 TMEM230 TERF2IP ACTB AKR1C1 EHD2 FGA TCEA2 KLF1 ATP2C1 ERAP1 ZNHIT2 CFLAR PSMA7
NRG1 ZNF79 BEST2 ANGPT2 IDH2 ZNF787 GM2A GABRR2 HDGFL3 ADCY2 ARRB2 ZSCAN12 ADA PRKD2 PSMB10 FXR2 RPS6KA1 ZNHIT3 RAB21 ARL3 APOC1 SASH3 MELK ZNF821 ATXN7L1
KLHDC10 CYP17A1 ARL6IP1 H2BC8 BABAM2 TGFB2 ENOSF1
